Fusidic acid_SW 900
Homo sapiens, Harmonizome dataset Tahoe Therapeutics Tahoe 100M Perturbation Atlas

Fusidic acid perturbation in SW 900 cell line (Tahoe Therapeutics)

Set type: drug perturbation
Association: gene-drug perturbation associations by differential expression of gene following drug perturbation
Measurement: gene expression by RNA-seq

Increased expression (100):
- ASPH (aspartate beta-hydroxylase)
- EXT1 (exostosin glycosyltransferase 1)
- ATP2B1 (ATPase plasma membrane Ca2+ transporting 1)
- HNRNPA2B1 (heterogeneous nuclear ribonucleoprotein A2/B1)
- NTN4 (netrin 4)
- SMAD3 (SMAD family member 3)
- HIVEP2 (HIVEP zinc finger 2)
- VCL (vinculin)
- GBE1 (1,4-alpha-glucan branching enzyme 1)
- KCNMA1 (potassium calcium-activated channel subfamily M alpha 1)
- AKAP12 (A-kinase anchoring protein 12)
- ENO1 (enolase 1)
- FNDC3B (fibronectin type III domain containing 3B)
- HIPK2 (homeodomain interacting protein kinase 2)
- STC2 (stanniocalcin 2)
- TFPI (tissue factor pathway inhibitor)
- GRB10 (growth factor receptor bound protein 10)
- MYH9 (myosin heavy chain 9)
- ABCA1 (ATP binding cassette subfamily A member 1)
- FNDC3A (fibronectin type III domain containing 3A)
- CRIM1 (cysteine rich transmembrane BMP regulator 1)
- PDLIM5 (PDZ and LIM domain 5)
- HNRNPH1 (heterogeneous nuclear ribonucleoprotein H1)
- DST (dystonin)
- TBC1D8 (TBC1 domain family member 8)
- ITGB1 (integrin subunit beta 1)
- PITPNC1 (phosphatidylinositol transfer protein cytoplasmic 1)
- NR3C1 (nuclear receptor subfamily 3 group C member 1)
- TXNIP (thioredoxin interacting protein)
- SVIL (supervillin)
- CD55 (CD55 molecule (Cromer blood group))
- DCBLD2 (discoidin, CUB and LCCL domain containing 2)
- ZC3HAV1 (zinc finger CCCH-type containing, antiviral 1)
- MAP4K4 (mitogen-activated protein kinase kinase kinase kinase 4)
- TPR (translocated promoter region, nuclear basket protein)
- WWTR1 (WW domain containing transcription regulator 1)
- CDH11 (cadherin 11)
- LTBP1 (latent transforming growth factor beta binding protein 1)
- PPP1R15A (protein phosphatase 1 regulatory subunit 15A)
- PTK2 (protein tyrosine kinase 2)
- MYOF (myoferlin)
- TRIO (trio Rho guanine nucleotide exchange factor)
- ZSWIM6 (zinc finger SWIM-type containing 6)
- TPM3 (tropomyosin 3)
- FAT1 (FAT atypical cadherin 1)
- ABL2 (ABL proto-oncogene 2, non-receptor tyrosine kinase)
- GPATCH2L (G-patch domain containing 2 like)
- AFDN (afadin, adherens junction formation factor)
- VEGFC (vascular endothelial growth factor C)
- MACF1 (microtubule actin crosslinking factor 1)
- PKM (pyruvate kinase M1/2)
- NRIP1 (nuclear receptor interacting protein 1)
- SPAG9 (sperm associated antigen 9)
- ACTN1 (actinin alpha 1)
- MGAT5 (alpha-1,6-mannosylglycoprotein 6-beta-N-acetylglucosaminyltransferase)
- RAB31 (RAB31, member RAS oncogene family)
- PRELID2 (PRELI domain containing 2)
- RASAL2 (RAS protein activator like 2)
- MCL1 (MCL1 apoptosis regulator, BCL2 family member)
- ITGA1 (integrin subunit alpha 1)
- PRRC2C (proline rich coiled-coil 2C)
- NPAS2 (neuronal PAS domain protein 2)
- YWHAZ (tyrosine 3-monooxygenase/tryptophan 5-monooxygenase activation protein zeta)
- EZR (ezrin)
- MBNL1 (muscleblind like splicing regulator 1)
- DOCK5 (dedicator of cytokinesis 5)
- APLP2 (amyloid beta precursor like protein 2)
- LAMC1 (laminin subunit gamma 1)
- CAPN2 (calpain 2)
- RPS3 (ribosomal protein S3)
- AKAP13 (A-kinase anchoring protein 13)
- RAI14 (retinoic acid induced 14)
- HNRNPU (heterogeneous nuclear ribonucleoprotein U)
- CALR (calreticulin)
- CTNND1 (catenin delta 1)
- UBR5 (ubiquitin protein ligase E3 component n-recognin 5)
- MLPH (melanophilin)
- SFPQ (splicing factor proline and glutamine rich)
- RNF213 (ring finger protein 213)
- TIPARP (TCDD inducible poly(ADP-ribose) polymerase)
- HERC4 (HECT and RLD domain containing E3 ubiquitin protein ligase 4)
- PHC2 (polyhomeotic homolog 2)
- KIAA1217 (KIAA1217)
- KLF7 (KLF transcription factor 7)
- AGPAT4 (1-acylglycerol-3-phosphate O-acyltransferase 4)
- PLOD2 (procollagen-lysine,2-oxoglutarate 5-dioxygenase 2)
- FLNA (filamin A)
- ERRFI1 (ERBB receptor feedback inhibitor 1)
- PALLD (palladin, cytoskeletal associated protein)
- RBPMS (RNA binding protein, mRNA processing factor)
- WDR1 (WD repeat domain 1)
- GPC6 (glypican 6)
- SPTBN1 (spectrin beta, non-erythrocytic 1)
- ZNF638 (zinc finger protein 638)
- WSB1 (WD repeat and SOCS box containing 1)
- CLIP2 (CAP-Gly domain containing linker protein 2)
- CTBP2 (C-terminal binding protein 2)
- JMJD1C (jumonji domain containing 1C)
- IFI44 (interferon induced protein 44)
- NFE2L1 (NFE2 like bZIP transcription factor 1)

Decreased expression (100):
- GAPDH (glyceraldehyde-3-phosphate dehydrogenase)
- PTGS2 (prostaglandin-endoperoxide synthase 2)
- CYP1B1 (cytochrome P450 family 1 subfamily B member 1)
- FTH1 (ferritin heavy chain 1)
- SQSTM1 (sequestosome 1)
- NRG1 (neuregulin 1)
- P4HB (prolyl 4-hydroxylase subunit beta)
- MT2A (metallothionein 2A)
- FTL (ferritin light chain)
- FN1 (fibronectin 1)
- PABPC1 (poly(A) binding protein cytoplasmic 1)
- POLR2A (RNA polymerase II subunit A)
- RPS6 (ribosomal protein S6)
- SLC25A37 (solute carrier family 25 member 37)
- RBPJ (recombination signal binding protein for immunoglobulin kappa J region)
- RPLP1 (ribosomal protein lateral stalk subunit P1)
- ATP5F1B (ATP synthase F1 subunit beta)
- RPS5 (ribosomal protein S5)
- RPS15 (ribosomal protein S15)
- RPS25 (ribosomal protein S25)
- WDR45B (WD repeat domain 45B)
- CXCL8 (C-X-C motif chemokine ligand 8)
- S100A6 (S100 calcium binding protein A6)
- HLA-B (major histocompatibility complex, class I, B)
- ETV1 (ETS variant transcription factor 1)
- RPS23 (ribosomal protein S23)
- EIF1 (eukaryotic translation initiation factor 1)
- ARF4 (ARF GTPase 4)
- GNAS (GNAS complex locus)
- PDIA3 (protein disulfide isomerase family A member 3)
- MAP1B (microtubule associated protein 1B)
- ASH1L (ASH1 like histone lysine methyltransferase)
- FOSL1 (FOS like 1, AP-1 transcription factor subunit)
- COG5 (component of oligomeric golgi complex 5)
- SCFD2 (sec1 family domain containing 2)
- SUCO (SUN domain containing ossification factor)
- SETD5 (SET domain containing 5)
- RPS11 (ribosomal protein S11)
- ACSL3 (acyl-CoA synthetase long chain family member 3)
- MAP3K2 (mitogen-activated protein kinase kinase kinase 2)
- UBC (ubiquitin C)
- ACBD3 (acyl-CoA binding domain containing 3)
- RPL28 (ribosomal protein L28)
- CDCP1 (CUB domain containing protein 1)
- TFPI2 (tissue factor pathway inhibitor 2)
- NAMPT (nicotinamide phosphoribosyltransferase)
- FXR1 (FMR1 autosomal homolog 1)
- UGCG (UDP-glucose ceramide glucosyltransferase)
- NKTR (natural killer cell triggering receptor)
- RHEB (Ras homolog, mTORC1 binding)
- MIS18BP1 (MIS18 binding protein 1)
- DNM1L (dynamin 1L)
- PELI1 (pellino E3 ubiquitin protein ligase 1)
- PHLDA1 (pleckstrin homology like domain family A member 1)
- LRRC23 (leucine rich repeat containing 23)
- BAZ2A (bromodomain adjacent to zinc finger domain 2A)
- KRT81 (keratin 81)
- SPINT2 (serine peptidase inhibitor, Kunitz type 2)
- HSPA5 (heat shock protein family A (Hsp70) member 5)
- MAP1LC3B (microtubule associated protein 1 light chain 3 beta)
- RPS19 (ribosomal protein S19)
- CBFA2T2 (CBFA2/RUNX1 partner transcriptional co-repressor 2)
- PPP1CB (protein phosphatase 1 catalytic subunit beta)
- ARID4B (AT-rich interaction domain 4B)
- RPS16 (ribosomal protein S16)
- NUP58 (nucleoporin 58)
- FDPS (farnesyl diphosphate synthase)
- GPCPD1 (glycerophosphocholine phosphodiesterase 1)
- SOX5 (SRY-box transcription factor 5)
- SMOX (spermine oxidase)
- DLGAP3 (DLG associated protein 3)
- HMGA1 (high mobility group AT-hook 1)
- POU2F1 (POU class 2 homeobox 1)
- P4HA1 (prolyl 4-hydroxylase subunit alpha 1)
- AFTPH (aftiphilin)
- CHCHD2 (coiled-coil-helix-coiled-coil-helix domain containing 2)
- KDM5B (lysine demethylase 5B)
- LDHB (lactate dehydrogenase B)
- SAMD8 (sterile alpha motif domain containing 8)
- RAP1B (RAP1B, member of RAS oncogene family)
- RAB7A (RAB7A, member RAS oncogene family)
- RACK1 (receptor for activated C kinase 1)
- APOLD1 (apolipoprotein L domain containing 1)
- VIM (vimentin)
- RBMS3 (RNA binding motif single stranded interacting protein 3)
- HIF1A (hypoxia inducible factor 1 subunit alpha)
- MNAT1 (MNAT1 component of CDK activating kinase)
- DSTN (destrin, actin depolymerizing factor)
- WTAP (WT1 associated protein)
- PIBF1 (progesterone immunomodulatory binding factor 1)
- RPS24 (ribosomal protein S24)
- S100A10 (S100 calcium binding protein A10)
- RPS29 (ribosomal protein S29)
- FKBP1A (FKBP prolyl isomerase 1A)
- RPL32 (ribosomal protein L32)
- PLAG1 (PLAG1 zinc finger)
- ATN1 (atrophin 1)
- PPP1CC (protein phosphatase 1 catalytic subunit gamma)
- GAS2L3 (growth arrest specific 2 like 3)
- RPLP0 (ribosomal protein lateral stalk subunit P0)
